Organism: Homo sapiens
Source: Enrichr library LINCS L1000 Chem Pert
Set type: genes differentially expressed after treatment with a drug or compound
Resource: https://clue.io/

Up-regulated or higher (205):
AAGAB, AASS, ABCC5, ABCF2, ACAA2, ADAMTS8, AGER, AHR, AIF1, AKAP9, AKTIP, ALDH3A2, ALOX5AP, AMDHD2, ANK2, ANKRA2, APOA1, APOE, APOOL, AQP7, ARHGAP19, ARHGAP22, ARHGAP28, ASAP2, ATN1,
ATOSB, ATP11A, ATP2B1, ATP6V0C, ATXN10, ATXN2L, BAHCC1, BBIP1, BRD3OS, BTD, BTN2A2, CACNA1I, CAD, CALU, CARD8, CCL17, CCND1, CCND2, CDC42EP4, CDO1, CEP76, CNPPD1, COCH, COL4A3, COMMD8,
COPS7B, COPS8, COPZ1, COX7C, CPD, CTBP2, CYP1A2, DBP, DDX28, DDX31, DICER1, DLEC1, DLGAP1, DPF2, DTNA, DTX2, DUSP26, EIF3B, ENTPD4, EPS15, ESR1, EXT1, FAM131B, FAM234B, GJD2,
GOLGA2, GSAP, GYS1, HACL2, HAVCR1, HIC2, HSPG2, HTR3A, HUS1, IDH3B, IFNW1, IGFBP1, IGKC, IMPG1, INPP5B, IQCH, ITCH, ITGA2B, JPT2, KCNA3, KCNJ12, KCNQ3, KDM4A, KDM5B, KIF17,
KIF22, KLHL35, KLK13, KRT16, KRT19P2, LAG3, LAS1L, LDB3, LGR4, LIG3, LMF2, LMO4, LMX1B, LOC145678, LOX, LSM14A, MAB21L1, MAP2K2, MAPRE3, MEIS3P1, MIS18A, MLX, MPP3, MT1G, MTCL1,
MTMR7, MVB12B, NABP1, NBR1, NCR3, NEU2, NOP14-AS1, NOX4, NPAS2, NPEPL1, NPHS1, NPR2, NR0B1, NR0B2, NR4A2, NRP1, NRXN2, NRXN3, NTRK2, NUP50, OCEL1, OTOF, P2RY2, PATJ, PAX4,
PIGF, PIP, PIP4K2A, PKLR, PLCE1, PNP, POU3F2, PPFIBP2, PPIA, PPP2R5D, PPP6R1, PRDM5, PRDM9, PRKG1, PRPF18, PRPSAP2, PRX, PSG1, PTMA, PTPN21, PUS7L, QKI, REEP4, RERE, RGS10,
RPA1, RREB1, RTN3, SEC63, SERPINA6, SH3BP5, SMC3, SNAP25, SNHG20, STK38, SYNRG, TALDO1, TANC2, TBC1D1, TBX10, TBXA2R, TCF3, TDRD3, TEAD3, TLE6, TM4SF1, TNFRSF25, UBQLN2, WFDC8, WNT7A,
WSB2, YKT6, ZFAND5, ZNF10, ZWILCH

Down-regulated or lower (131):
- AASDHPPT (aminoadipate-semialdehyde dehydrogenase-phosphopantetheinyl transferase)
- ACAT1 (acetyl-CoA acetyltransferase 1)
- ACTB (actin beta)
- ADAMTS7 (ADAM metallopeptidase with thrombospondin type 1 motif 7)
- ADCY1 (adenylate cyclase 1)
- ADGRB3 (adhesion G protein-coupled receptor B3)
- AFM (afamin)
- ALAD (aminolevulinate dehydratase)
- AMT (aminomethyltransferase)
- AMZ2 (archaelysin family metallopeptidase 2)
- ANKRD36BP2 (ankyrin repeat domain 36B pseudogene 2)
- ANKRD55 (ankyrin repeat domain 55)
- ANXA11 (annexin A11)
- AP3S2 (adaptor related protein complex 3 subunit sigma 2)
- APOC4 (apolipoprotein C4)
- ARF1 (ARF GTPase 1)
- ARHGAP25 (Rho GTPase activating protein 25)
- ARIH2 (ariadne RBR E3 ubiquitin protein ligase 2)
- ARL4C (ARF like GTPase 4C)
- ASAH1 (N-acylsphingosine amidohydrolase 1)
- ASB1 (ankyrin repeat and SOCS box containing 1)
- ASGR2 (asialoglycoprotein receptor 2)
- ATF6 (activating transcription factor 6)
- ATG13 (autophagy related 13)
- ATP6V1D (ATPase H+ transporting V1 subunit D)
- BABAM2 (BRISC and BRCA1 A complex member 2)
- BAD (BCL2 associated agonist of cell death)
- BCAT1 (branched chain amino acid transaminase 1)
- BCAT2 (branched chain amino acid transaminase 2)
- BLNK (B cell linker)
- BLOC1S1 (biogenesis of lysosomal organelles complex 1 subunit 1)
- BRCA2 (BRCA2 DNA repair associated)
- C2CD2 (C2 calcium dependent domain containing 2)
- C6orf62 (chromosome 6 open reading frame 62)
- CA12 (carbonic anhydrase 12)
- CACNA1I (calcium voltage-gated channel subunit alpha1 I)
- CALM1 (calmodulin 1)
- CAPNS1 (calpain small subunit 1)
- CAPRIN1 (cell cycle associated protein 1)
- CASP2 (caspase 2)
- CASP3 (caspase 3)
- CD86 (CD86 molecule)
- CDC14A (cell division cycle 14A)
- CENPC (centromere protein C)
- CHD3 (chromodomain helicase DNA binding protein 3)
- CHD9 (chromodomain helicase DNA binding protein 9)
- CHIC2 (cysteine rich hydrophobic domain 2)
- CIAO3 (cytosolic iron-sulfur assembly component 3)
- CIB2 (calcium and integrin binding family member 2)
- COASY (Coenzyme A synthase)
- CRLF2 (cytokine receptor like factor 2)
- CROCC (ciliary rootlet coiled-coil, rootletin)
- CRYZ (crystallin zeta)
- DBR1 (debranching RNA lariats 1)
- DDR2 (discoidin domain receptor tyrosine kinase 2)
- DDX19A (DEAD-box helicase 19A)
- DEGS1 (delta 4-desaturase, sphingolipid 1)
- DENR (density regulated re-initiation and release factor)
- DNAH3 (dynein axonemal heavy chain 3)
- DNAJA3 (DnaJ heat shock protein family (Hsp40) member A3)
- DNAJC4 (DnaJ heat shock protein family (Hsp40) member C4)
- DUSP3 (dual specificity phosphatase 3)
- EBP (EBP cholestenol delta-isomerase)
- ELAVL1 (ELAV like RNA binding protein 1)
- ELF5 (E74 like ETS transcription factor 5)
- ELP5 (elongator acetyltransferase complex subunit 5)
- EML3 (EMAP like 3)
- ESRRA (estrogen related receptor alpha)
- FBRS (fibrosin)
- FBXO11 (F-box protein 11)
- FBXW7 (F-box and WD repeat domain containing 7)
- FERMT2 (FERM domain containing kindlin 2)
- FGF20 (fibroblast growth factor 20)
- FGFR2 (fibroblast growth factor receptor 2)
- FKBP4 (FKBP prolyl isomerase 4)
- FKBPL (FKBP prolyl isomerase like)
- FUBP1 (far upstream element binding protein 1)
- GAA (alpha glucosidase)
- GFI1B (growth factor independent 1B transcriptional repressor)
- GGTLC2 (gamma-glutamyltransferase light chain 2)
- GHRHR (growth hormone releasing hormone receptor)
- GNAS (GNAS complex locus)
- GNPDA1 (glucosamine-6-phosphate deaminase 1)
- GOT1 (glutamic-oxaloacetic transaminase 1)
- GPER1 (G protein-coupled estrogen receptor 1)
- GPR25 (G protein-coupled receptor 25)
- GPRC5B (G protein-coupled receptor class C group 5 member B)
- GRK5 (G protein-coupled receptor kinase 5)
- HADHB (hydroxyacyl-CoA dehydrogenase trifunctional multienzyme complex subunit beta)
- HAND2 (heart and neural crest derivatives expressed 2)
- HESX1 (HESX homeobox 1)
- HFE (homeostatic iron regulator)
- HIKESHI (heat shock protein nuclear import factor hikeshi)
- HLA-DRA (major histocompatibility complex, class II, DR alpha)
- HRH3 (histamine receptor H3)
- HROB (homologous recombination factor with OB-fold)
- JADE2 (jade family PHD finger 2)
- KRT10 (keratin 10)
- LINC01558 (long intergenic non-protein coding RNA 1558)
- LIPA (lipase A, lysosomal acid type)
- LSM5 (LSM5 homolog, U6 small nuclear RNA and mRNA degradation associated)
- LSR (lipolysis stimulated lipoprotein receptor)
- MAP3K4 (mitogen-activated protein kinase kinase kinase 4)
- MYL9 (myosin light chain 9)
- NGRN (neugrin, neurite outgrowth associated)
- NPEPL1 (aminopeptidase like 1)
- NTRK2 (neurotrophic receptor tyrosine kinase 2)
- NUP93 (nucleoporin 93)
- OARD1 (O-acyl-ADP-ribose deacylase 1)
- PAX8 (paired box 8)
- PCM1 (pericentriolar material 1)
- PLOD3 (procollagen-lysine,2-oxoglutarate 5-dioxygenase 3)
- PPAT (phosphoribosyl pyrophosphate amidotransferase)
- PUM2 (pumilio RNA binding family member 2)
- RAI14 (retinoic acid induced 14)
- RETREG2 (reticulophagy regulator family member 2)
- SEC22B (SEC22 homolog B, vesicle trafficking protein)
- SKIC2 (SKI2 subunit of superkiller complex)
- SLC35F6 (solute carrier family 35 member F6)
- SOCS2 (suppressor of cytokine signaling 2)
- SPAG7 (sperm associated antigen 7)
- STAT5B (signal transducer and activator of transcription 5B)
- TFDP1 (transcription factor Dp-1)
- TMEM97 (transmembrane protein 97)
- TNFRSF21 (TNF receptor superfamily member 21)
- TSPAN6 (tetraspanin 6)
- TXNL4B (thioredoxin like 4B)
- UFM1 (ubiquitin fold modifier 1)
- UTP25 (UTP25 small subunit processome component)
- ZC2HC1C (zinc finger C2HC-type containing 1C)
- ZNF586 (zinc finger protein 586)

Set: CPC013 MCF7 24H-s1249-10.0
